# Multiforme Consistent Hes3 Interference GSE120647 3

Organism: Homo sapiens
Source: Enrichr library RNAseq Automatic GEO Signatures Human
Set type: genes differentially expressed between conditions of a GEO RNA-seq study

Up-regulated or higher (250):
ABC14-864958H18.2, ABCA5, AC007906.1, AC017081.1, AC017081.3, AC018738.2, AC024937.6, AC026348.1, AC107983.4, AC110615.1, AC254944.1, ACVR2A, ADAM3A, ADM, ADORA2A, AFAP1L2, AGAP12P, ANGPTL6, ANKRD37, AOC3, AP000275.65, AP002962.1, AP003068.18, APOE, ARHGAP19-SLIT1,
ARRDC3, ATG9B, ATP5MGL, BAIAP3, BBC3, BCL6, BEX5, BHLHE40, BHLHE41, BLOC1S5-TXNDC5, BMF, BMS1P10, BTG1, BTG2, C17orf107, C1orf162, CA9, CAMK2A, CARS1, CCDC144A, CCDC158, CCN3, CCNB3P1, CCNG2, CELF5,
CH17-258A22.4, CH507-9B2.9, CHAC1, CICP3, CLCF1, CLDN15, CLEC3A, CLEC7A, CLK1, CNGA3, CRABP2, CRYZL1, CSKMT, CXCR5, CYP3A43, DDIT4, DDX11L9, DEDD2, DEPP1, DNAH11, DND1, DOK3, DPYSL4, DUSP1, DYRK1B,
EXOC3L1, F12, FAM131C, FAM229A, FANCD2OS, FBXO10, FBXW11P1, FCER1G, FCRL5, FGF11, FIGN, FILIP1L, FLCN, FOSB, FUT2BP, GABRR2, GAD1, GAPDHP1, GCHFR, GCNT3, GCSAML, GCSHP3, GLB1L2, GNRHR, GOLGA6L9,
GRID2IP, GUCA1B, HBP1, HERPUD1, IL10, IL16, INTS4P1, IQSEC1, IYD, JAKMIP1, JAM2, KCNE3, KCNJ11, KCTD19, KDM6B, KISS1R, KLF4, KLF5, KLHL24, LAMA3, LCNL1, LDLRAD1, LMNTD2, MAP3K15, MARVELD2,
MPV17L, MRPS17P1, MT1X, MT3, MTHFS, NAP1L6P, NDRG1, NECTIN4, NOPCHAP1, NOS2P3, NPIPB6, NPPA, NR4A1, NRG4, NUPR1, NXNL2, NXPH4, NYAP1, OR7E128P, PATE4, PDE3A, PDE4C, PDLIM1P4, PGM1, PHACTR2P1,
PHF21A, PNLIPRP1, PNRC1, POM121L9P, POU5F1B, PPP1R3C, PPP2R5B, PROX1, PTCHD1, PTPRB, RAB28P5, RASL11A, RCOR2, REDIC1, RHOB, RIMKLA, RLF, RNF144B, ROPN1L, RORA, RP11-1212A22.4, RP11-1280N14.3, RP11-12A20.7, RP11-168A11.4, RP11-211G3.2,
RP11-231C14.4, RP11-307A17.2, RP11-345K20.2, RP11-468E2.1, RP11-504P24.3, RP11-512M8.5, RP11-529F4.1, RP11-561B11.2, RP11-577H5.5, RP11-61L23.2, RP11-632K20.2, RP11-680G24.4, RP11-974F13.1, RP11-974F13.5, RP11-9J18.1, RP3-449O17.1, RP3-499B10.3, RP5-875O13.7, RPL32P34, RPL7AP6, RPL7P1, RPS15AP10, RPS4XP5, RPSAP70, RSBN1,
SCAND2P, SCART1, SESN2, SGSM1, SIK1, SINHCAFP3, SLC15A4, SLC22A20P, SLC25A21, SLC2A1, SLC3A2, SLC5A3, SLC7A11, SMOX, SPAG4, SPDYA, SPTBN4, STC2, SULT1A3, SV2B, SYCP3, SYT5, TCAF2, TERB1, TM6SF1,
TMEM106A, TMEM158, TMEM184A, TMEM45A, TMEM88, TRIM53CP, TRIM74, TSC22D3, TUBA8, TXNIP, UAP1L1, UCN2, UNC13C, USP53, VASN, VEGFA, VENTXP4, VLDLR, WSB1, XAF1, YPEL3, ZNF292, ZNF702P, ZNF706, ZNF747

Down-regulated or lower (250):
A2M, ABHD17C, AC010970.2, AC068134.10, AC073333.1, ADAM23, ADAMTS4, ADCY3, AEN, AL109923.1, ANKRD7, ARHGAP10, ARHGAP26, ARMCX5, ASAP2, ASF1B, ATOH8, ATP10B, ATP1B1, ATP5MF-PTCD1, BAALC, BCAP29, BCAR3, BMPR1A, BMX,
BORCS7-ASMT, BRCA1, C1QTNF3, CARD8, CBX3P2, CCDC80, CCL2, CCNE2, CCNYL1, CD247, CDC42EP3, CDH6, CDK14, CEMIP, CEMIP2, CFAP119, CH17-296N19.1, CH17-431G21.1, CHAF1B, CHRDL1, CHST2, CHST7, CIDEB, CMTM3, CNTNAP3B,
CNTNAP3P2, COL13A1, CPNE4, CSK, CTC-451P13.1, CTD-2116N17.1, CTD-2287O16.1, CTD-2319I12.10, CXCL14, CYP2D8P, DIAPH1, DLX1, DPH3, DSE, DUSP6, E2F1, EDN3, EHBP1, EMG1, EMP2, ENO1P4, ENOX2, ENSA, EPB41L4B, EPHA2,
FCGR2C, FKBP5, FLOT2, FMC1-LUC7L2, FOCAD, FREM2, FSIP1, GABBR1, GAS2L1, GNG12, GNG2, GPR158, GPRASP3, GTF2H2C, GXYLT1, H4C12, HACD3, HERC5, HNMT, HOMER1, HSDL2, HSPA7, ID3, IFIT3, IL1RAP,
IQGAP2, ISG20L2, ISLR, ITGA6, ITGB3, ITGB5, ITPRIPL1, JAKMIP2, JUP, KCNA2, KCNF1, KCNN4, KDR, KIAA0319, KIF1C, LIFR, LIMCH1, LMNB1, LPCAT3, LTBP1, LYSMD1, LZTS1, MAGEB2, MAOA, MATN3,
MCM2, MCM3, MCM5, MCM6, MLH1, MLLT11, MSC, MT-ATP8, MT-ND1, MT-ND4L, MT-ND5, MTRNR2L4, MYLK, NABP2, NACC2, NEDD9, NELL2, NES, NHS, NHSL2, NOLC1, NPR1, NRXN3, NTN1, NUDT15,
NUDT4B, NUDT4P2, OAS1, OAS3, OBI1, OLFML3, PAQR4, PAQR8, PCDHA10, PCDHB16, PCDHB5, PCDHGA10, PCDHGA9, PCDHGB7, PCED1B, PHTF1, PIP4P2, PKIG, POLR2D, PPIL1, PPM1F, PREX1, PRKN, PTK2, PXDNL,
PXN, RAB34, RAB43, RAD23A, RAD51, RALB, RAPH1, RASA3, RBL1, RNASEH1, RP11-1099M24.7, RP11-15H20.8, RP11-15K19.2, RP11-34P1.2, RP11-467J12.4, RP11-51F16.9, RP11-544O24.2, RP11-562I5.2, RP11-613M10.8, RP11-751K21.1, RP11-756P10.3, RP5-850E9.3, RPL26L1, RPS3AP6, RRM2,
RRP36, RTN1, SCFD2, SCRG1, SDC1, SDC4, SDSL, SEC16B, SFXN5, SHC1, SIPA1, SLC15A2, SLC18A1, SLC1A3, SLC26A2, SLC26A4, SLC27A3, SLC35A4, SPARCL1, SPRY2, SPRY4, ST20-MTHFS, ST6GAL1, STK17A, STK32B,
SYNM, TBXAS1, TCF19, TFAP2C, TGOLN2, TIPIN, TMTC1, TMTC4, TOMM22, TOR3A, TPK1, TPM4, TRPM8, TSNAX-DISC1, UNC5C, UNG, VIT, WDR76, WIPF1, XPR1, ZBBX, ZCCHC24, ZEB1, ZNF18, ZNF423

Study: GSE120647
